Silenced gene: DDX39B
Species: Homo sapiens
Database: CM4AI KOLF21J CRISPRi Gene Perturbation Atlas, Harmonizome

Up-regulated genes (311):
TRIM60, GPRASP1, SPRR2F, CYP20A1, EFHB, DISP1, ZAN, TRIM72, TRPM6, WDR97, NDUFB7, OR52A1, IL1A, CCN3, TNMD, SRRM1, RAB1A, ZBTB12, ATP8B4, ACSL1, ABTB1, ABHD8, BTC, NOXRED1, VGLL3,
IRX3, LETM2, VSTM5, FBXO48, KLHL32, EPGN, SLC22A13, CYP4X1, SMPD1, H4C13, BMI1, BSCL2, APOL2, GPAT2, LRRC75B, ACAN, TCF19, RANBP9, MYOT, SHD, SLC10A1, SOD3, C3, FITM2, KIFAP3,
AACS, GPHN, TFCP2L1, NIPAL3, PGD, CCDC24, NANOS1, IDH2, SYNM, C1orf116, ADRA1D, LOXL3, VWA5A, NUP210, DPPA3, FAM167A, ZNF154, CCDC39, C19orf85, RBM3, SLC25A20, RHOV, PDK2, APOA1, CNTN2,
TDRD12, ALDH1A1, CLDN6, BRD3, SLC22A9, LYPD1, SPTB, CRCP, MYOZ1, DUSP14, CLXN, KLF5, CDK3, ADAM21, SYTL3, ECEL1, MSR1, GPC5, SLC52A1, EPO, WASHC1, KCNE5, TRAF3IP3, GC, TMEM196,
IL6R, PPP6C, LRRC19, PPP1R3E, FSCN3, KCNG2, PRR19, BCL11A, HAP1, SH2D1B, CA7, BMP2, CENPW, FGF22, RPLP2, DNAI1, NUAK1, SLC9C2, BMP1, PTMA, RSPRY1, CCR10, MRPS30, CCN1, RPS6KA4,
HES4, PLCE1, CLUL1, AZU1, PCP4, CA10, NUTM1, TMEM265, HCN2, CLDN34, AGO3, NPAS2, ADRB1, ENPP4, BCL6B, FBXO40, STOML1, MARCKS, DENND6B, MARCHF11, TMA7, C17orf113, DNAH5, ATG9B, FLT3,
CAMK1, NFKBIE, UCN2, LBP, IGSF1, FN3K, TMEM100, CD53, NAP1L2, PDC, B4GALT4, GRB10, DCDC1, PRAM1, EBF1, SLMAP, SLC66A1, DMRT1, RPA4, DGKG, CHST10, UBXN10, CBLN3, KLHL11, SERTAD4,
C11orf42, ZNF311, PDE10A, BRME1, GOLGA8T, HCLS1, C6orf89, CIART, PLSCR4, DNAH2, HSD11B1, TTBK1, PCDHGC3, MLXIP, CTAGE9, BSPRY, BBS10, TOR4A, GNAT3, CHGB, IL20RB, ZNF570, SUSD2, CYP3A5, EFCAB8,
HAS1, B3GNT4, MAP6, TMEM62, FAM229A, GREM2, POLE2, RPS18, CNPY4, AK8, MIX23, NDNF, STEAP1, IST1, GPHA2, RASIP1, HACD2, TICAM1, DEFB134, BAK1, NDUFA12, LAMB3, ZNF567, IDNK, PPM1M,
CCDC17, CATSPERD, RANGRF, QRFPR, ARMCX5-GPRASP2, PFKFB1, ELF4, OTOGL, ASB14, S100PBP, HEPHL1, OPTC, MT1M, CAP1, NWD1, SLC25A48, GPER1, MCAM, RWDD1, PSD, CCDC22, GHR, LOC124901449, ZNG1F, LIMK2,
DPYSL2, AURKC, ARL6, PRSS8, TBX22, ZNF625, TBX1, KLHL41, NPB, ATP5MGL, IZUMO1, SULT1A2, CCNE2, UBE2D2, OCA2, PCDHGB7, YEATS4, POLR3F, C5orf46, GID8, ZNF98, RBM11, SLC46A1, REXO5, STARD5,
TMEM179, FAM107A, CA12, PYY, HMGCS2, TP53INP2, PRDM10, ANKRD49, TCEANC, MGAT4A, INMT, LHFPL5, SIK1, PCGF6, SNX16, AGBL4, HLA-DQB1, HES3, AMZ1, F10, GLYCTK, PTGR3, CARD6, VAMP1, PLEKHB1,
SPDYE21, OR52E5, EXOC3L1, SCUBE2, RNF208, GPR3, PP2D1, TMEM238L, C19orf67, UPP2, RPS8
